Organism: Homo sapiens
Source: Enrichr library LINCS L1000 Chem Pert
Set type: genes differentially expressed after treatment with a drug or compound
Resource: https://clue.io/

Up-regulated or higher (52):
AP2B1, ATM, BLNK, BTG2, C7, CCL5, CCN5, CCNG2, CDK14, CDKN1B, CFD, CITED2, CLU, CST3, CSTA, FOSB, GDF15, GNLY, GPATCH8, GZMK, IL7R, INSIG1, IRAG2, KLRK1, MAMLD1,
MT1G, NFIB, NKG7, NT5E, OSBPL10, PCLAF, PCNA, PLCB4, PRF1, PRKCH, S100A8, S100A9, SCGB1D2, SCGB2A1, SCGB2A2, SELENOP, SESN1, SETBP1, SLC25A13, SOX4, TCN1, TFF3, TFPI, TGFBR3, TSC22D1,
TXNIP, VCAN

Down-regulated or lower (49):
AKR1C1, AKR1C2, AKR1C3, ALCAM, BEX1, CASP10, CHI3L1, COL1A2, COL3A1, DACH1, DDIT4, EIF5A, ENO1, GASK1B, GATA3, GJA1, GNAI1, ID1, ID3, IL13RA2, ISG15, KLK5, KLK6, KLK8, LAPTM4B,
LPL, MALL, PECAM1, PI3, PLAT, PLCB1, PSAT1, PSMD10, PUF60, RGCC, RGS1, RHOBTB3, RNASE1, RRS1, SCUBE2, SIK1, SLC39A4, SPP1, SST, TOR1A, TPBG, TSPYL5, VEGFA, ZEB1

Gene list: LJP006 LNCAP 3H-JW-7-24-1-1.11
